# BRD-A02180903_BETAMETHASONE_HCC515_24.0_h_10.0_um

Organism: Homo sapiens
Source: Harmonizome dataset LINCS L1000 CMAP Signatures of Differentially Expressed Genes for Small Molecules
Set type: small molecule perturbation
Association: gene-small molecule associations by differential expression of gene following small molecule perturbation
Measurement: gene expression by L1000 assay

Increased expression (48):
1060P11.3, ACAT1, ACSL1, ACTA2, ADO, APOLD1, AREG, BIRC3, C3, CCL20, CEBPD, CFB, CFLAR, CHST15, CLEC11A, CYB5A, DDC, DDX3Y, DEFB1, EIF1AY, FKBP5, GLUL, KDM5D, KLF6, MAOA,
MME, MTUS1, MUC1, MYC, NAMPT, NEAT1, NFKBIA, PER1, RPS4Y1, S100A8, S100A9, SCNN1A, SIDT2, SLC31A2, SLPI, SMARCD2, SOD2, SPINK1, TNFAIP3, TNIP1, TSC22D3, ZBTB16, ZFP36

Decreased expression (73):
- AMIGO2 (adhesion molecule with Ig like domain 2)
- ANXA1 (annexin A1)
- ARL4C (ARF like GTPase 4C)
- ASPM (assembly factor for spindle microtubules)
- ATP6V0E1 (ATPase H+ transporting V0 subunit e1)
- AXL (AXL receptor tyrosine kinase)
- BMP2 (bone morphogenetic protein 2)
- CADM1 (cell adhesion molecule 1)
- CCL2 (C-C motif chemokine ligand 2)
- CDH2 (cadherin 2)
- CLEC2B (C-type lectin domain family 2 member B)
- COL4A2 (collagen type IV alpha 2 chain)
- COLEC12 (collectin subfamily member 12)
- CPA3 (carboxypeptidase A3)
- CTNNAL1 (catenin alpha like 1)
- CTSZ (cathepsin Z)
- CXCL14 (C-X-C motif chemokine ligand 14)
- DKK3 (dickkopf Wnt signaling pathway inhibitor 3)
- DST (dystonin)
- DTL (denticleless E3 ubiquitin protein ligase adapter)
- ETV5 (ETS variant transcription factor 5)
- EXT1 (exostosin glycosyltransferase 1)
- FANCL (FA complementation group L)
- FBN2 (fibrillin 2)
- FHL2 (four and a half LIM domains 2)
- FOXF2 (forkhead box F2)
- FSTL1 (follistatin like 1)
- GJA1 (gap junction protein alpha 1)
- GLIPR1 (GLI pathogenesis related 1)
- H2BC8 (H2B clustered histone 8)
- HES1 (hes family bHLH transcription factor 1)
- IER3 (immediate early response 3)
- ITGA6 (integrin subunit alpha 6)
- KIF2C (kinesin family member 2C)
- LGALS1 (galectin 1)
- LPAR6 (lysophosphatidic acid receptor 6)
- LXN (latexin)
- MATN2 (matrilin 2)
- MDFIC (MyoD family inhibitor domain containing)
- MDK (midkine)
- MLLT11 (MLLT11 transcription factor 7 cofactor)
- MYBL1 (MYB proto-oncogene like 1)
- MYL6B (myosin light chain 6B)
- NDNF (neuron derived neurotrophic factor)
- NTS (neurotensin)
- P3H2 (prolyl 3-hydroxylase 2)
- PLK2 (polo like kinase 2)
- PRDX2 (peroxiredoxin 2)
- PTN (pleiotrophin)
- RND3 (Rho family GTPase 3)
- RPS11 (ribosomal protein S11)
- SEMA3A (semaphorin 3A)
- SERPINE2 (serpin family E member 2)
- SFRP1 (secreted frizzled related protein 1)
- SHB (SH2 domain containing adaptor protein B)
- SLC5A3 (solute carrier family 5 member 3)
- SPDEF (SAM pointed domain containing ETS transcription factor)
- SQSTM1 (sequestosome 1)
- SV2A (synaptic vesicle glycoprotein 2A)
- TBX3 (T-box transcription factor 3)
- TFPI (tissue factor pathway inhibitor)
- TGFBI (transforming growth factor beta induced)
- TIAM1 (TIAM Rac1 associated GEF 1)
- TIMELESS (timeless circadian regulator)
- TNC (tenascin C)
- TOP2A (DNA topoisomerase II alpha)
- TPM1 (tropomyosin 1)
- TUBA4A (tubulin alpha 4a)
- UGCG (UDP-glucose ceramide glucosyltransferase)
- WIF1 (Wnt inhibitory factor 1)
- WNT5A (Wnt family member 5A)
- XIST (X inactive specific transcript)
- YWHAE (tyrosine 3-monooxygenase/tryptophan 5-monooxygenase activation protein epsilon)
